CPC015 ASC 24H-scriptaid-10.0
Homo sapiens, Enrichr library LINCS L1000 Chem Pert

Set type: genes differentially expressed after treatment with a drug or compound
Resource: https://clue.io/

Up-regulated or higher (112):
DCTN5, PTK2B, GNAS, CMPK1, CDC14B, ATXN2L, FAM13B, MYNN, CRYGC, LARP1, CTNNA1, AGL, TLR5, BACE1, PLEKHH3, PROS1, GAR1, EIF2S2, ABCC3, CORO1A, SLC35F6, EPB41L1, COPS7B, FOXN3, APMAP,
CTAGE11P, FERMT2, GLIPR1, DUSP1, HNRNPL, KLF3, APOE, CAMSAP1, CACNA1D, DCAF11, BMP15, MAB21L1, IGHA1, GHR, ALMS1, NUDCD3, FCER1G, ACOT9, KIR3DL1, FCN1, FMO2, ABCC8, CD4, CCR1, ELK1,
CPNE3, C9ORF38, HADHA, DR1, PTK2, AKT1, MIF, APBB2, BIN3-IT1, ARID1A, AGPAT1, ADIPOR1, ATP6V0A2, ALDH3A1, CD6, BABAM2, IL1R2, ABCF2, RAB3GAP2, ARHGAP26, SLC25A4, TNFRSF4, GRIN1, EXT1, ITGA8,
DNAJB12, PDE6G, DPT, TCP10L3, FAM234B, ACAT2, AMACR, CAT, MINDY1, CYP3A43, CLN5, MELK, NR3C2, DAG1, ACOX1, CALM1, CARMIL1, LDLRAP1, RETREG2, AK2, GOLGA1, ANGPTL2, TMEM230, ENPP1, HLA-DRA,
FBXO24, DNAJC15, HCG4B, HERC6, FAM50B, ADCY9, DNPH1, PPP6R1, GUCY1B2, AOX1, ALDH7A1, GUCY1B1

Down-regulated or lower (137):
FZD1 CALY HESX1 RBM15B LINC01565 C2CD2 WSB1 JAG1 IGFBP1 PODNL1 DTNB STAT5B AURKA RNMT MVB12B REG1CP GGCX KNG1 HBB ART3 DCK BCR DICER1 GMNN EIF4A1
DDX43 HAX1 IGFALS SEC63 NUDT21 CAPZB PSTPIP1 BAZ2A NUP42 BLOC1S1 VCL RFX5 AMACR PPP1CA BAD JPT2 HDAC6 PAK4 GLOD4 PDZK1 BHLHE40 NUP133 IL1A ACSL5 CAMK2G
ASGR1 CD247 ATMIN EIF4G1 ALOX5AP PIK3C2B MFSD1 TM4SF1 TIMM17B BBS10 BOP1 PPP1R7 AK4 COA1 TCF12 ING1 ALMS1 PCLAF TUBB6 DUSP4 ABCA2 INF2 AMD1 ADCY2 ARL3
KYAT3 CTSE HPCAL4 CR2 KIF22 ASAP2 IGFBP2 EPHB1 ADSL DENR HOXA6 BPHL MMP2 AUP1 ANK2 ARB2A HINT1 DYNC2LI1 NRIP1 CYP2A7P1 DLEC1 CD52 C1orf56 EPRS1 APBB2
HCK CEACAM5 NTRK2 FAM53B SLC25A46 USP14 AKT3 PPAN CCKAR ICAM3 MYL9 GNAT1 SNCA ATRX OGT DMAC2L NCK2 AASDHPPT CASP6 SH3BP5 EIF5B ID4 GFAP CD40 CLINT1
GIPC1 RBM6 ELP1 RUVBL1 NAV2 GABPA CDK6 ALX3 APOBEC3G BRD3OS CD7 VENTXP1
